# sulfafurazole-5622

Organism: Homo sapiens
Source: Harmonizome dataset CMAP Signatures of Differentially Expressed Genes for Small Molecules
Set type: small molecule perturbation
Association: gene-small molecule associations by differential expression of gene following small molecule perturbation
Measurement: gene expression by microarray

Increased expression (98):
SLA, LIMCH1, ALS2CL, SOHLH2, SGCD, CTSO, KCNN1, CHRNA1, CXCR2, ECM2, SHISAL1, TM4SF4, ZNF277, IFT54, PRM1, ARSD, WDR55, SHOX2, SFRP4, WDR62, ATP8A2, PLLP, LEFTY2, HNF4A, TARP,
PTGER3, ZNF532, CYP2A6, HTR2B, TUBA3C, SYNDIG1, GRM1, LMTK1, HR, ACP3, KHSRP, TLR1, CDKN1C, CACNB1, FGF1, NEK9, GREB1L, APOBEC2, PDE4C, CCDC57, KRT23, ZNF419, CD4, DEFA4, POU1F1,
GGA1, KCNK2, JPH3, ZZEF1, TM4SF1, LRCH4, HUWE1, LAMP1, TMEM63A, SPACA9, MYO3A, SH3BP2, FBXO41, EPHA5, ZFP36L2, PTAFR, SPON2, PPFIBP2, TFDP3, RAPGEF5, CFAP69, NOTCH3, IFFO1, TNFRSF8, C1QL1,
ZNF76, GOLGA8A, KCNS1, KLHL29, DPF1, CBLIF, MBD3, LY6G6C, COL4A6, ADM, AAGAB, PTPRS, GPR153, RUNX1, TMPRSS6, MAN1A2, FUT9, XRCC4, CASP10, B9D2, SETBP1, DPF3, FRMD8

Decreased expression (98):
SLC3A1, CRIP1, GRPR, QPCTL, FGD1, CDK3, PLD2, ACTG2, FGF23, NACA2, TPST2, TMEM242, ETV6, B3GNT3, KDM7A, SLC7A2, SLC67A1-AS, LRRC61, SYNC, GPX2, LMO2, TGFBR1, NT5E, GUSBP3, MCC,
FAM131A, ABI3BP, CORT, ZW10, CBL, TMEM53, GFI1, GJA8, NCALD, AFAP1, ERN2, SENP7, STX1A, NLRX1, ZNF442, PRPH, ZNF711, KCNF1, RRAGB, BAHD1, FAM110B, CYP26A1, RNF125, ZNF747, IL2,
TMEM45A, CSTA, GNA13, DYSF, GMPR, PDE8B, C1orf159, CEMIP, DUSP2, ELOA2, FAM120C, USP27X, GPR27, PRSS53, TTLL1, FFAR2, BFSP1, C14orf93, SERPINA5, YEATS4, KCNMB3, KIF16B, CA11, MAST3, GABRA2,
GNA14, H2AC13, CRELD1, RFXAP, DDIT3, HOXB2, ADCY7, LINC00597, SULT4A1, SLC47A1, HOXC4, RPL23AP32, SP140L, MTHFD2L, MAL, H2BC4, NPTX1, ZNF350, LINC03124, GAMT, SLC25A21, PPP4R3B, ZNF484
